Organism: Homo sapiens
Source: Enrichr library LINCS L1000 Chem Pert Consensus Sigs
Set type: genes differentially expressed after treatment with a drug or compound
Resource: https://maayanlab.cloud/sigcom-lincs/#/Download

Up-regulated or higher (246):
FBN2, BICC1, VWA5A, GPA33, PARM1, RESF1, GPC3, PCLAF, PSMB4, CENPF, FABP4, NPY, FAM13A, ORC4, TXNDC9, GREM1, RFX5, KLK6, CCL21, TARP, IER5, MNAT1, MYCN, SEMA4C, NPY1R,
INSIG1, CA2, OAZ1, CD151, TSPAN8, IFITM1, VIM, ATP6V1D, NUDT9, IKZF1, NR2F2, IFI6, CXCL11, SIGIRR, MRC2, MYH10, PNMA1, HOMER3, CHODL, CDH2, YARS2, DACT1, PBX3, PEG3, CKB,
PSMA3, IL6, GAL, VAV3, UBFD1, NUSAP1, TFPI, AMIGO2, ASS1, STEAP1, DNM1L, C1S, CD3D, PLA2G2A, STAR, FAR2, THBS2, COL2A1, MFSD12, NMI, HOXC6, EIF4G1, IDH1, ERGIC2, LEFTY1,
LPAR2, CALB1, CDKN1B, ATIC, DYNLL1, IARS2, STMN2, GOLT1B, MUC5B, KRAS, UNC50, CASP10, SATB2, CAPRIN2, TNFRSF11B, GPR37, SPINK4, TGFBI, IGFBP5, SH3YL1, FGF13, SYNM, CGA, TALDO1, TSPAN4,
ESRP1, HS3ST3A1, C1R, CHP1, NCALD, MAF, TDO2, MED21, CRIP1, LDLR, PYCARD, FLRT2, COPS4, CFH, CDC42SE1, KYAT3, ADGRL2, PPP1R1A, PTGIS, EGF, UGP2, GAS1, QPRT, OSBPL1A, ITIH5,
XAF1, PAPSS2, N4BP2L2, ANK2, CRABP1, PRDX3, MAP7, MAP2K5, MB, COG7, ACSL3, ZNF586, HSD17B12, RNH1, ZNF264, SINHCAF, HBB, CCNG2, CXCL12, SCD, CLDN10, IKBKE, SERPINA3, CDC73, CISH,
TCF21, CCNB1, ST6GALNAC5, TLE4, MYB, CDC42, MOCOS, RGL1, AVEN, CFB, FN1, ITM2C, ECHS1, NDFIP1, CD58, MLXIP, DNAJB6, DPYD, DENND1B, AIM2, GNAI1, SNUPN, HMG20B, MSMO1, MEIS2,
MMP3, HAPLN1, HSPA2, ME1, ATP8B4, CLIC2, CIRBP, HSPA8, CCNB2, UBE3B, SOBP, VCAM1, CASP1, SLCO3A1, DEPTOR, PEX6, PTEN, DLK1, SERPINE2, MRPS35, MDFIC, NYNRIN, STIMATE, MAGEA12, SPP1,
SLC27A2, CCL19, EN1, POLR2L, CD81, FBXL12, BST2, TOR1A, DNAJB2, ANGPT1, PLEKHJ1, NAV3, NDN, MEOX1, LSM7, PDZK1IP1, ADM, TNNT1, PTTG1, RAP1GDS1, DPY19L4, PTPRD, CDKN1C, WFDC1, NGRN,
IL15, SHTN1, TMEM41B, PJA1, PIP, SLC39A6, HNMT, AMMECR1, ROBO1, ZDHHC6, CNIH1, FZD5, LIMCH1, SRGAP2, MMP9, AP2A2, LGALS1, MMP12, HACD3, UGT2B28, SLC67A1

Down-regulated or lower (248):
AADAC, ABCA1, ABCC5, ABCD3, ABCG1, ACE2, ACSL5, ACTN4, ADCY3, ADIRF, AKAP8L, ALOX5, ALOX5AP, AP2M1, APBB2, APOE, APOLD1, AREG, ARHGDIB, ARHGEF10, ARID4B, ARNT2, ASAP2, ASPSCR1, ATP5MC1,
BAALC, BAMBI, BEX1, BHLHE41, BMP4, BTG3, BUD23, CALML3, CAMP, CAVIN2, CCDC86, CCL4, CCN2, CD40, CD44, CDKN1A, CDR2L, CEBPB, CENPX, CHMP6, CHST15, CITED2, CLGN, CLU, CLUH,
CNN3, COL6A2, COL6A3, CPA3, CPB1, CRABP2, CRISPLD2, CSRP1, CSRP2, CST7, CYB5B, CYFIP2, CYP4B1, DACH1, DDX10, DHRS11, DKK1, DKK4, DNAJA3, DSC3, DUSP1, DUSP2, DUSP5, E2F2, EDNRB,
EHD4, EIF5, EMP1, EPHA2, EPHX1, EREG, ESM1, ESR1, EZR, F2R, F2RL1, FGG, FLG, FPR1, GABRP, GADD45A, GBP1, GEM, GJA1, GLRB, GPER1, GRAMD2B, GRIA2, HBEGF, HERPUD1,
HK2, HMGA1, HMOX2, HOPX, HOXB7, HPCAL1, IFI16, IFI44, IFI44L, IGFBP1, IL13RA2, IL1RN, INHBB, ISG15, ITGA3, ITGB4, ITPRID2, JCHAIN, KANK1, KAZN, KCNMA1, KCNN3, KCTD5, KRT1, KRT10,
KRT13, KRT14, KRT15, KRT17, KRT5, KRT6A, LAMP5, LASP1, LEF1, LY6D, LYPLA1, MAMLD1, MET, MFAP5, MID1, MLPH, MMP7, MT1E, MT1G, MT1H, MT1HL1, MT2A, MTMR1, MX1, MYBL1,
MYH9, NAMPT, NFATC3, NIP7, NMT2, NOL6, NOP56, NOTCH3, OLFM4, ORC1, OXA1L, PAQR3, PCNA, PDE8B, PDHX, PDLIM4, PDZD8, PFKL, PHC2, PI3, PLAAT1, PLTP, PLVAP, POLR3G, POU2AF1,
PPL, PPM1B, PRKAG2, PTH2R, PTPRZ1, QDPR, RAD51C, RARRES1, RBBP8, RBP1, RCAN1, RFC2, RGCC, RGS1, RHOB, RUBCNL, RYR1, S100A2, SCARA3, SCGB1D2, SCGB2A1, SCGB2A2, SERPINA1, SERPINB2, SERPINB9,
SFN, SFRP4, SFTPA2, SFTPB, SFTPD, SLC19A2, SLC22A4, SLC25A14, SLC25A46, SLC2A5, SLC3A2, SLC5A6, SLC6A8, SLC7A1, SLC7A5, SMCHD1, SNRPB, SNX5, SOX9, SPINK5, SRGN, SRSF11, STAP1, STC2, SUSD4,
TACSTD2, TBC1D1, TESC, TGFB1, TGFBR2, TIAM1, TKTL1, TLR4, TLR7, TMEM158, TMPRSS3, TNFRSF12A, TOP1, TPD52, TPH1, TPSAB1, TPSB2, TSPAN7, TTC3, USP7, VPS13A, ZEB1, ZFP36L1

Gene set: Pranlukast
